# (R)-Verapamil (hydrochloride)_SK-MEL-2

Organism: Homo sapiens
Source: Harmonizome dataset Tahoe Therapeutics Tahoe 100M Perturbation Atlas
Set type: drug perturbation
Association: gene-drug perturbation associations by differential expression of gene following drug perturbation
Measurement: gene expression by RNA-seq

(R)-Verapamil (hydrochloride) perturbation in SK-MEL-2 cell line (Tahoe Therapeutics)

Increased expression (100):
SERPINA3, IGFBP3, ANGPTL4, FLNB, PFKFB4, PITPNC1, GBE1, DST, CFAP20DC, CENPF, NAV2, RPS4X, YWHAG, NDRG1, KMT2E, HSP90AA1, SIPA1L1, NOTCH2, HIVEP2, PDE4D, MSN, GALNT2, ATXN1, NRG3, HSP90AB1,
KTN1, ASPH, AMOTL1, MKI67, MORF4L2, SPTBN1, STAT3, AGAP1, PRRC2C, PTPN12, PHF21A, FUS, DIP2C, PPFIBP1, NFE2L1, LAMB1, SEPTIN9, AKAP13, VEGFA, PTK2, NLGN1, CTNNB1, SHC4, PKM, B2M,
ERRFI1, SPAG9, CTNNA1, ACTN1, MAP4K4, TNS1, IGF2BP3, RPL23, ABTB2, SOX10, EIF2AK2, LEF1, RPS12, ARID1B, ZMIZ1, MBNL1, CTBP2, TOP2A, ZMIZ2, DPY19L1, FMNL2, HDAC4, CYB5R3, NFAT5, SMAD3,
CABIN1, NAV1, SPATS2L, AKAP12, APOLD1, BHLHE40, PRELID2, SLC2A3, ZNRF1, MARCKS, RANGAP1, EEF1A1, TENM1, RCOR1, CRYBG3, CTSL, MLPH, SYNE2, TAC4, AFDN, ARRDC3, GRID2, HNRNPA3, ITGA2, EZR

Decreased expression (100):
FMN1, IMMP2L, FN1, HSPA5, FRMD4A, VIM, LSAMP, GAPDH, HSP90B1, GOLGA4, LOC112694756, SQSTM1, PGK1, PMEL, SERPINE2, VDAC1, FHIT, RAB7A, IL1RAPL1, ACTG1, KAZN, CCND1, FRMD5, CANX, ANKRD1,
BCAS3, EIF1, SREBF2, PABPC1, TXNRD1, DCBLD2, RHOBTB3, ERBIN, ST13, RASAL2, CALU, SMYD3, FILIP1, MARCHF1, KPNB1, CXCL8, FNIP1, NPM1, ICAM1, CA8, TPTEP2-CSNK1E, SLC25A36, RALY, TAS2R14, CADM1,
TP63, COA1, FSTL5, COMMD10, TNNC1, TASOR2, DNAH14, EEF2, PPFIA1, NRXN3, MON2, FBXW11, TFRC, ABL2, HDAC8, NKTR, FBXL2, RHOA, PCNX4, HDLBP, SENP5, RTN4, NF1, ZCCHC7, GLS2,
RPLP0, CSDE1, GPATCH8, RBM25, TMEM263, PLSCR1, YWHAB, PRRC2B, CLINT1, PDIA3, RPL4, ULK4, ZNF644, ZBTB20, FTL, RBMS3, ST3GAL6, SOD2, RBM39, DDX17, DDX5, RERG, NEDD4L, TBCA, SOX6
